Set: K562 PD173074 10NM 24H
Species: Homo sapiens
Database: Enrichr library Sciplex Drug Perturbation Signatures 2025
Set type: genes differentially expressed after treatment with a drug or compound
Resource: https://jaspar.elixir.no/

Up-regulated or higher (500):
ABCC4, ACBD3, ACTR3, ADGRB3, ADGRL1, ADGRV1, AFMID, AGO3, AGPAT5, AGPS, AIG1, AIRIM, ALDH1A2, ANAPC1, ANAPC5, ANK3, ANKRD11, ANKS6, ANP32B, ARF1, ARHGAP1, ARHGAP18, ARHGAP21, ARHGAP6, ARHGEF2,
ARID1A, ARID4B, ARPC3, ASPM, ASXL2, ATM, ATP11B, ATP2B1, ATP5PB, ATP5PO, ATP6V0A1, ATRN, ATRX, BRAF, BRCA1, BRI3BP, BSG, BST2, BTN3A3, CALM1, CALR, CAMK2G, CANX, CASS4, CBX3,
CBX5, CCAR1, CCDC18, CCDC82, CCDC91, CD3D, CD81, CDC42BPA, CDC6, CDH12, CDK5RAP2, CDK6, CENPP, CEP135, CERS6, CHCHD3, CHD1L, CHD8, CHEK2, CHFR, CHPT1, CLASP2, CLIC1, CMC4, CNOT1,
CNST, CNTNAP2, COA1, COMMD1, COX4I1, COX5B, COX7C, COX8A, CRADD, CREG1, CTBP2, CTCFL, CUL4A, CUX1, CWF19L1, DBF4, DBF4B, DCAF12, DCAF16, DCAKD, DCHS2, DDX17, DDX6, DEK, DENND1B,
DHCR24, DIAPH3, DIDO1, DKC1, DMD, DMXL1, DNAJC1, DR1, DRC8, DROSHA, DTNBP1, DUT, DYNC2I1, ECD, ECM1, EEF2, EGFL7, EIF2B3, EIF4G1, EPC1, EPG5, EPS15, ERICH1, ETFA, EXOC4,
EZH2, EZR, FAM120A, FAM133B, FAM222B, FANCA, FARP2, FASN, FBL, FBXO31, FBXO34, FDFT1, FKBP11, FTH1, FTL, GALNT12, GAPDH, GAPVD1, GARRE1, GATA2, GGA2, GMPS, GNG5, GOLGA4, GPR137,
GTSF1, GUSB, HBE1, HBG1, HBG2, HDGF, HEATR5A, HECTD4, HEPH, HERC2, HERC3, HIVEP1, HMGA1, HMGN1, HMOX2, HNRNPH3, HOMER2, HSP90AA1, HSP90AB1, HUWE1, ICAM4, IL10RB, INSIG1, INTS6, IPO11,
IPO8, IPO9, IST1, ISYNA1, ITPR1, ITSN2, JMJD1C, KAT6B, KCNQ5, KDM4C, KDM5C, KIAA0232, KIDINS220, KIF18A, KIF4A, KLHL20, KMT2A, KMT2C, KPNB1, KRIT1, KTN1, LAMTOR4, LASP1, LBR, LDHB,
LIMD1, LIMS1, LIN52, LIN9, LOC112694756, LRCH3, LRIF1, LRPPRC, LRRFIP1, LSR, LYPLA1, MACF1, MACROH2A1, MAGED1, MAGI3, MAN1A1, MAN2A1, MAP2K5, MARCHF6, MAST2, MAVS, MBOAT2, MBTPS1, MCAM, MCM4,
METAP2, MKI67, MOGAT1, MPG, MRPL19, MRPL4, MRPS5, MTDH, MTHFR, MTR, MUSK, MYL12A, MYO19, MYO3B, NAA38, NCOA1, NDC1, NDUFS6, NELFA, NFATC2, NFX1, NGLY1, NIPBL, NLK, NMT1,
NONO, NPAT, NPLOC4, NRXN2, NSD2, NSUN4, NSUN6, NT5DC2, NUDT3, NUP107, NUP214, NUP88, NUP98, NVL, OAZ1, OLA1, ORAI2, P2RX1, P4HB, PA2G4, PABPC1, PAFAH1B2, PARD3B, PARP1, PBRM1,
PCDH9, PCMT1, PCSK6, PDCD6IP, PDE3B, PDE7A, PDIA4, PDIA6, PEX14, PGRMC1, PHACTR2, PHACTR4, PHF12, PHIP, PHTF2, PIBF1, PIGL, PIGU, PIK3CA, PKN1, PLD3, PLEC, PMEPA1, POGZ, POLK,
POLR2E, POLR3C, POLR3G, POTEF, PPA1, PPA2, PPHLN1, PPP3CB, PRDX5, PRIM1, PRIM2, PRKCB, PRKDC, PRR11, PSMA1, PSMD1, PTBP3, PTGES2, PTP4A2, PTPN4, PTPRA, QSER1, RAB10, RAB33B, RABGAP1,
RACK1, RALA, RANBP1, RAP1A, RAPGEF1, RBCK1, RBM19, RBM25, RCL1, RCSD1, RDH13, RESF1, REV3L, RFWD3, RICTOR, RIOK3, RMDN3, RNASE1, RNF213, RNF24, RPL13A, RPL14, RPL23A, RPL30, RPL32,
RPL34, RPL35, RPL37, RPL38, RPL8, RPLP0, RPLP1, RPLP2, RPS12, RPS2, RPS23, RPS3, RPS6KA2, RPS8, RPSA, SCAF11, SCARB1, SCD, SCG3, SCLT1, SDCCAG8, SEC11A, SEC31A, SEC61A1, SENP6,
SEPTIN11, SERTAD2, SF1, SF3B3, SFSWAP, SFT2D2, SFTPA2, SFXN4, SGMS1, SH2B3, SKA2, SKP1, SLC10A7, SLC12A2, SLC16A1, SLC1A5, SLC25A40, SLC27A5, SLC2A13, SLC35E3, SLC35F2, SLC37A3, SLC38A5, SLC39A3, SLC5A3,
SLTM, SMAP1, SMARCA4, SMARCC2, SMG1, SMURF2, SNRNP40, SNX14, SOAT1, SON, SORT1, SOS1, SPTB, SQSTM1, SRPK1, SRRM1, SRRM2, SRSF4, SSBP2, SSH2, ST8SIA6, STAG2, STAT5A, STAT5B, STAU1,
STXBP5, SUCLG1, SUPT6H, SUSD1, TAC4, TAF1D, TANK, TAOK3, TAPBP, TBC1D31, TBCA, TCF12, TENM1, TET3, TGFB1, THOC1, THRB, TIMM17B, TLE5, TLN1, TMC6, TMED7, TMEM108, TMEM131L, TNFRSF1B,
TNIK, TNRC6A, TPM3, TPR, TRMU, TSLIG1, TTC28, TUBB6, TWSG1, TXNDC12, UBA52, UBAC1, UBE2G2, UBE2K, UBE2M, UBE3C, UBR2, UBTF, UGGT1, UQCRC1, UQCRH, USP9X, VASP, VCL, VCP,
VIM, VPS41, VPS53, VPS72, VWDE, WDR41, WDR59, WDTC1, WIPI2, WNK1, WNT5B, WSB1, WWC2, XPC, XPO1, YAF2, YBX1, YDJC, YWHAB, ZBTB35, ZMYND8, ZNF266, ZNF292, ZNF714, ZYG11B

Down-regulated or lower (500):
MSH3, GATAD2B, NUP153, FBXO28, THOC2, YES1, ZMYM4, SCO1, GINM1, RAP1GDS1, MTHFD1L, METAP1D, CTTN, MAP3K11, SORBS1, TOMM70, WWP2, PLIN3, YTHDF2, JARID2, DYNC1H1, DNPEP, FBXL17, WDR45B, XPR1,
RHAG, SLC30A6, ERP44, FAF2, RBM6, TPST2, CREB3L2, ERI3, MBNL1, RTN3, CAP1, CMIP, FHIT, BRIP1, UTP6, FAM13B, MCF2L2, ABHD5, INPP4A, ATP9B, TMEM135, VMP1, CBL, SLC7A11, FXR1,
NEBL, MAP7, CPSF6, MED13L, ABCC5, USP37, YLPM1, ABHD3, PITPNB, TBC1D22A, WDR26, CPED1, RPL31, POLDIP3, TSC22D2, SCAF8, EXOC3L2, TRAF3, SAMD4A, KHDRBS1, MAP4, PTPRB, ECI1, YARS1, STK4,
CHCHD6, SINHCAF, AHDC1, FBXO11, UBE2E1, FLVCR1, SCAP, RPRD1B, GTF3C2, PTBP1, FAF1, GOPC, TXNRD1, CDC14A, ST3GAL2, FOXJ3, NAPB, TMEM165, KDM1B, SMARCC1, CAPZA2, MRTFA, DCTN4, ZNF451, ESYT2,
NIBAN1, RABGEF1, CAPZB, AHCYL2, APLP2, ZNF644, SSBP3, ATF7IP2, IGF2BP2, SETD5, TNKS, STX5, AP3B1, ZNF804B, RAB5A, ZNF800, MYO1D, UCHL5, BCKDHB, ARHGEF12, HBS1L, SLA2, CNKSR3, TRAPPC9, SNX6,
SLC35D4, KIF1B, EHMT1, TRIM33, TUBB, GDNF, TPX2, ABL2, HARS1, DNM2, WDR27, CORO2A, CELF1, CYBRD1, TRIM56, ADGRE5, SCAI, XRRA1, AOPEP, SMG6, RASSF3, MTMR14, RAD54L2, TOP1, STRIP2,
CEP295, UBA2, TRAPPC10, ZCCHC7, STRN3, VPS45, ADAM9, PARN, GNGT1, LPIN1, PRKAA1, TMEM181, CABIN1, AK1, CLIP1, MEF2C, FAM13A, TCF7L2, SMYD3, SNX9, MORF4L2, UBR5, LCOR, AFG2A, TUSC3,
GON4L, KMT5A, KDM2A, ST6GAL1, MLLT10, ABL1, RAB11FIP1, LDAH, UBA6, SNX3, RPS19, TCOF1, RABGAP1L, CD46, RREB1, DPP9, LRBA, RYR1, SIPA1L1, TRIM44, FNDC3B, MSI2, NUSAP1, USP32, EMC3,
MAP3K5, CELF2, AUH, RANBP10, FAM168A, MTO1, POU2F1, ABCC1, PPP2R5C, LONP2, ITCH, OSBPL3, CLASP1, UGGT2, FYN, ATP2C1, CRK, SIL1, RIPOR3, GSK3B, PUM1, NCAM2, RB1CC1, BAZ1A, RAB11FIP3,
CYP20A1, ATP13A3, NAA15, TFCP2, LEO1, MBD5, BLTP1, SIPA1L3, EIF2S3, TNPO3, OSBPL9, HIP1, UBXN7, H4C8, COTL1, VKORC1L1, ASAP1, CNOT10, KCTD20, DCAF10, PTPN12, CYTH1, SLMAP, DAAM1, VAPA,
MARK3, TNRC18, ATAD2B, ASXL1, VTI1A, LRRFIP2, SMAD3, YME1L1, HMBOX1, SFMBT2, RFC2, BMPR2, SEMA4B, NR3C1, FZR1, MRPS31, MITF, BACH2, FANCI, MYO18B, RFX7, WDR44, RBM20, SBF2, SLC9A7,
MLXIP, SLC39A11, ANK1, ELMOD3, CPSF7, PAFAH1B1, MAML2, SLC19A2, SMIM8, SIK3, BTF3L4, MGAT5, TNRC6B, AXIN1, AP1S2, NAP1L1, RPS16, UBE2D3, AGAP1, RSRC1, ADAMTS14, SRBD1, VEZT, KIF2C, GABRG3,
NLRP1, ETV6, DPP8, ARFGEF2, EXT1, SPIDR, MAP1B, ACO2, WASL, ZNF496, SNX8, SMAP2, IP6K1, PTH2R, UBC, KLHDC10, SIK2, PPP2R2D, TFDP2, ITFG2, HDLBP, WDR1, REPS1, RPL28, NUMB,
GATB, LARS2, FOXK1, CDKAL1, STX7, WDR3, PICALM, PDE8A, NR2C2, INTS1, SETD2, NAA25, GSE1, SLC20A2, GFPT1, EIF3H, MYO1F, ORC5, ALG13, ZBTB38, EPHB6, PPP1R12A, ZNF609, MARCHF3, JAK1,
CR1L, ARL15, SAMSN1, AGFG1, ARHGEF11, CHD1, COLGALT2, BABAM2, RAD18, MAP2K1, SMC5, PRKRIP1, UNKL, STEAP1B, UBE3D, ZHX3, DSTYK, SPIRE1, LRP12, USP15, QKI, TMEM94, PAPSS1, RAD51B, TBK1,
BIRC6, RBBP8, DIP2B, MAP3K2, ST3GAL3, EDARADD, HIBCH, TIAM2, SIN3A, DCAF7, CCT3, MRPL13, CENPK, SND1, PDSS2, VPS13A, NF1, TBC1D4, SBNO1, HDAC7, SHTN1, NT5C2, IMMP2L, NEB, GART,
BAZ2A, SACK1A, SPG11, BCAS3, DENND5A, MTMR3, PPP3CC, TAF15, MAP4K4, CALN1, GYS1, OGDH, RNF217, RNF111, RNF41, SERBP1, HDAC1, TCERG1, TBC1D5, ATXN7, IARS1, SEMA3A, PARPBP, PAN3, GLE1,
MTCH2, ARIH2, RELN, ELOVL5, AK4, PELI1, RHBDD2, RAB28, SPRED1, PTK2, CASK, ACTR3C, GLO1, SUCLG2, ZEB2, SCN9A, HNRNPA3, DOCK11, ILRUN, GNPDA1, MSN, STAT6, PTGES3, VDAC2, TRPC4AP,
PLEKHA5, DCAF6, MAN1A2, DLG5, MAP3K4, PPP2R5A, APOC1, FDPS, SCMH1, NSD3, GCLC, DOCK8, GSPT1, RTN4, RFX3, KHDC4, CCNY, SUPT3H, CLIC4, NR6A1, NBAS, RNF216, RUFY2, SMIM44, MYCBP2,
MBTD1, TTLL12, ANKIB1, RHD, HOMER1, GPBP1L1, SCFD1, COASY, ADAMTS3, RPN2, PTPRJ, NEDD4L, RPS6KA3, GBE1, KANSL1, NUP210, PRKAR2A, DDX52, RC3H1, ANO10, ELF2, LYRM4, HDAC4, MIER1, ATG7
